Megestrol Acetate-132 mg/kg in CMC-Rat-Liver-5d
Rattus norvegicus, Enrichr library DrugMatrix

Set type: genes differentially expressed in rat or human cells and tissues after a compound
Resource: https://ntp.niehs.nih.gov/drugmatrix/

Up-regulated or higher (297):
Iah1, Nop53, Slc25a3, Nr1h3, Nit2, Atp5mc2, Abcc6, Nsdhl, Vps25, Samm50, Dnajc3, Calm2, Amacr, Gldc, Creg1, Mgat1, Alad, Dis3l, Cd63, Prdx4, Ddc, Eif4e2, Mat2b, Fahd1, Scarb1,
Dhrs1, Apoe, Psmd3, Ndufs7, Csad, Serpina3n, Ywhah, Nedd4, Sds, Mrps24, Tmem223, Klc4, Gls2, RGD1309362, Hao2, Msrb2, Cavin3, Stradb, Cnppd1, Vkorc1, Prodh2, Stt3b, Txndc15, C1qa, Emc3,
Bola1, Ndufb8, Txn1, Vtn, Rex1bd, Nupr1, RGD1564906, Fads1, Ethe1, Eif3g, Lcat, Mst1, Cyp3a23-3a1, Babam2, Comt, Ftcd, Pld2, Acly, Mpst, Sc5d, RGD1565889, Slc27a2, Eif5, Ndufa10l1, Unc50,
Ebpl, Slc22a18, Mcee, Isyna1, Mag, Cyp2c22, Glyatl2, Serping1, Fads2, Asgr2, Ube2l6, Abhd2, Slc37a4, Cyp17a1, Bri3, Uso1, Cdo1, Herpud1, Arf5, Hspb8, Col18a1, Pccb, Mtarc2, Psmb7, Psme1,
Hpn, Psmb3, Furin, Mlycd, Serpind1, Irf7, Cdh17, Sult1e1, Mrpl16, Crem, Trappc6a, Cyp2f4, Fam76a, Apoa2, Acads, Naxd, Ugt2b15, Hexa, Jade1, Sertad1, Prdx1, Ppm1a, Acadvl, Acadl, UGT1A6,
Qprt, Haao, Camk1, Ptgis, Selenbp1, Gucy1b2, Nipsnap1, Lamp1, Ctsl, Mrpl15, Stmp1, Rpl39, Naxe, Tst, Eif4ebp1, Nme3, Exosc5, Cldn3, Sdf2l1, Sigmar1, Pkp2, Hsd3b7, Gstt3, Gdi2, Gsta2,
Crym, Tnfsf12, Mat1a, Tmem176a, Cyp7a1, Pon1, Pc, Vps29, Mgst1, Slc19a2, Pemt, Tmem14c, Cebpa, Tmem205, Crmp1, Orm1, Khk, Tmem50a, Tmem134, Hsd17b2, Ung, Pdk1, Arl1, Pcyt2, Dus1l,
Hrg, F5, Cd302, Usp3, Ppp1cc, Abcc2, Macrod1, Lamtor1, Nr0b2, Pklr, Zdhhc16, Maob, C13h1orf115, Serpina10, Nqo1, Rnf139, Copb2, Akr1d1, Slc22a1, Rpsa, Csnk1d, Rab11a, Cpq, Slc10a1, Cops4,
Apoa1, Usp18, Ivd, Use1, Inhbe, Serpina11, Plg, Trir, Tspan12, Plin3, Numb, Pbld1, Serpina3m, Nit1, Mmp2, Azgp1, Etf1, Pgcka1, Osgin1, Gstm1, Psmc4, Eif2s1, Zfp36l2, Eci3, Ephx1,
Cp, Klf9, Cisd1, Npc2, Cyp3a18, Pgap2, Pmpca, Oas1k, Masp2, Sft2d2, CES5, Rnd2, Cyp4f6, Hmox1, C5h1orf50, Mgat4b, Map2k5, Cxcl1, Slc22a7, Anapc2, H1f0, Psmb10, Rbp1, Cyp2c6, Ugdh,
Acsl1, Baat, Acox2, Atp5f1d, Dsp, Ccs, Ntmt1, Cpb2, Akr7a3, Slco1a8, Gclm, Lsr, Alcam, LOC120101643, Swi5, Jtb, Dmgdh, Zfyve1, Tpsb2, Thnsl2, Slc39a4, Abcb11, Gchfr, Ostf1, Enpp2,
Papolb, Rps15, Ugp2, Proc, Scp2, Bsg, Grhpr, Cpn1, Shmt2, Fahd2a, Cdip1, Hmga2, Stard10, Ak3, Htra1, Abcb6, Apcs, Cops9, Pgrmc1, Asgr1, Gamt, Smad5

Down-regulated or lower (303):
Aadat, Acaa2, Acox1, Acsl4, Adh1c, Adhfe1, Adipor2, Adtrp, Akr1a1, Alas2, Aldh3a2, Aldh6a1, Amfr, Anapc5, Ang, Ankrd13c, Apoa5, Apoc1, Araf, Arf4, As3mt, Atf3, Atp5f1a, Atp5f1c, Atp5mc3,
Atp5pb, Atp5po, Avpr1a, Bach1, Bcap31, Bckdhb, Bkgd, Bmal1, Btf3, Btg2, Bzw1, C18h18orf32, C1h19orf12, C1qbp, C2, C3, C4bpb, Ca3, Canx, Ccdc47, Ccl6, Cd1d1, Cd74, Cdh1, Cdkn1a,
Ceacam1, Cela1, Cept1, Cfap20, Cfi, Chordc1, Chpt1, Clpx, Clta, Copa, Cox5a, Creld2, Crot, Csrp1, Cxcl9, Cyb5a, Cyp1a2, Cyp2a2, Cyp2e1, Cyp51, Dab2ip, Dcxr, Depp1, Dhrs3, Dnase1l3,
Dpagt1, Dusp11, Dusp7, Ece1, Echs1, Eef1b2, Ehhadh, Eif4a1, Enpp3, Esd, Etfb, Fabp1, Fabp7, Fasn, Fetub, Fgb, Fmo1, Fmo5, Fth1, G0s2, G6pc1, Gabarap, Gbe1, Gc, Gck,
Gckr, Gda, Glod5, Glul, Gnmt, Gnpnat1, Hacl1, Hal, Havcr1, Hibadh, Hmgcs1, Hmgn1, Hnrnpk, Hsd17b10, Hsd17b12, Hsd17b6, HSD3B, Hspa5, Hspa8, Hspe1, Ibsp, Icam1, Id2, Ifrd1, Immt,
Inmt, Insig2, Irf2bpl, Itih3, Itih4, Jun, Kank1, Kdelr2, Pnp, Kynu, Lage3, Ldha, Ldhal1, Lgalsl, Lipc, Lman1, LOC120102456, LOC685548, Mal2, Manf, Marchf6, Mbl1, Mdh2, Mgat3, Mgmt,
Mif, Mpc1, Mpnd, Mrpl41, Mrpl43, Mrps35, Mrps5, Mrps7, Msmo1, Mxd4, Napa, Ndfip1, Ndufa3, Ndufb10, Ndufb5, Ndufb7, Ndufs2, Ndufv2, Nfe2l2, Nipsnap3a, Nlgn2, Nme1, Nme2, Nop10, Nop9,
Notch2, Nrep, Nudt4, Os9, Pacc1, Pah, Pcbp1, Pck1, Pdia3, Pdia4, Pfkfb1, Pgam1, Pgk1, Phb2, Pigr, Pkdcc, Pmvk, Pnrc1, Pon2, Popdc2, Ppcs, Ppm1b, Ppp1r3c, Prodh1, Prph,
Psma4, Psma5, Psma6, Ptpn11, Pts, Pttg1ip, Pxmp2, Pyroxd2, Qki, Rab5if, Rack1, Ran, Rarres2, Rbbp6, Rbis, Rcbtb2, Reln, Retsat, RGD1561181, RGD1565157, Rida, Rnase4, Rnf10, Rpl10a, Rpl12,
Rpl23, Rpl29, Rpl32, Rpl35a, Rpl6, Rps11, Rps17, Rps19, Rps20, Rps3a, Rps5, Rps6, Rps8, RT1-Da, Selenof, Selenop, Serpina3c, Sert1, Slc34a2, Slc38a2, Slc38a4, Slpi, Smim14, Snw1, Snx3,
Sod1, Son, Sparc, Spp2, Srd5a1, Ssna1, Ssx2ip, Stac3, Stmn1, Sub1, Suclg1, Sult1a1, SULT1C1, Sypl1, Syvn1, Tacr1, Tars1, Tcp1, Tfrc, Tgoln2, Thada, Timm17b, Timm8a1, Tm4sf4, Tm9sf2,
Tmed2, Tmem150a, Tmem248, Tpt1, Trak1, Tram1, Tsc22d3, Tsku, Ttc13, Ttn, Tubb4b, Txnip, Ube2b, Ube2v2, Ubqln1, Uqcrh, Urah, Vegfa, Vmp1, Vps51, Wfdc2, Wsb2, Xpc, Ybx1, Zc3h15-ps3,
Zfp354a, Zfp36l1, Zfp638
